Organism: Homo sapiens
Source: Harmonizome dataset CMAP Signatures of Differentially Expressed Genes for Small Molecules
Set type: small molecule perturbation
Association: gene-small molecule associations by differential expression of gene following small molecule perturbation
Measurement: gene expression by microarray

Increased expression (98):
- ADCY2 (adenylate cyclase 2)
- AEBP1 (AE binding protein 1)
- AMPD3 (adenosine monophosphate deaminase 3)
- AQP3 (aquaporin 3 (Gill blood group))
- ARHGEF38 (Rho guanine nucleotide exchange factor 38)
- ATAT1 (alpha tubulin acetyltransferase 1)
- ATP10B (ATPase phospholipid transporting 10B (putative))
- ATP8A1 (ATPase phospholipid transporting 8A1)
- BICDL1 (BICD family like cargo adaptor 1)
- BRF1 (BRF1 general transcription factor IIIB subunit)
- CAMK2B (calcium/calmodulin dependent protein kinase II beta)
- CCDC87 (coiled-coil domain containing 87)
- CCL23 (C-C motif chemokine ligand 23)
- CCNG2 (cyclin G2)
- CCNP (cyclin P)
- CCR7 (C-C motif chemokine receptor 7)
- CDKN2A (cyclin dependent kinase inhibitor 2A)
- CFAP69 (cilia and flagella associated protein 69)
- CLEC4E (C-type lectin domain family 4 member E)
- COL9A3 (collagen type IX alpha 3 chain)
- CRISP2 (cysteine rich secretory protein 2)
- CYP1A1 (cytochrome P450 family 1 subfamily A member 1)
- DIAPH2-AS1 (DIAPH2 antisense RNA 1)
- DMPK (DM1 protein kinase)
- DPF1 (double PHD fingers 1)
- DPF3 (double PHD fingers 3)
- DRD1 (dopamine receptor D1)
- DYRK1B (dual specificity tyrosine phosphorylation regulated kinase 1B)
- EPX (eosinophil peroxidase)
- FBXO21 (F-box protein 21)
- FGB (fibrinogen beta chain)
- FGF22 (fibroblast growth factor 22)
- FLJ11292
- FSCN1 (fascin actin-bundling protein 1)
- GCKR (glucokinase regulator)
- GIMAP6 (GTPase, IMAP family member 6)
- GJA4 (gap junction protein alpha 4)
- GNAS (GNAS complex locus)
- HOXA11 (homeobox A11)
- HYAL3 (hyaluronidase 3)
- ID1 (inhibitor of DNA binding 1)
- IFFO1 (intermediate filament family orphan 1)
- IFT27 (intraflagellar transport 27)
- IL22 (interleukin 22)
- KIF13B (kinesin family member 13B)
- LEPR (leptin receptor)
- LONRF3 (LON peptidase N-terminal domain and ring finger 3)
- MAOA (monoamine oxidase A)
- MAPK10 (mitogen-activated protein kinase 10)
- MFGE8 (milk fat globule EGF and factor V/VIII domain containing)
- MLN (motilin)
- MOBP (myelin associated oligodendrocyte basic protein)
- MR1 (major histocompatibility complex, class I-related)
- MTCL2 (microtubule crosslinking factor 2)
- NECTIN1 (nectin cell adhesion molecule 1)
- OR7A10 (olfactory receptor family 7 subfamily A member 10)
- PCDH9 (protocadherin 9)
- PML (PML nuclear body scaffold)
- POLDIP3 (DNA polymerase delta interacting protein 3)
- PPFIBP2 (PPFIB scaffold protein 2)
- PPIL2 (peptidylprolyl isomerase like 2)
- PPP1R12B (protein phosphatase 1 regulatory subunit 12B)
- PRDX2 (peroxiredoxin 2)
- PRKCQ (protein kinase C theta)
- PSAT1 (phosphoserine aminotransferase 1)
- PSMD9 (proteasome 26S subunit, non-ATPase 9)
- PTPN1 (protein tyrosine phosphatase non-receptor type 1)
- PTX3 (pentraxin 3)
- RASGRP2 (RAS guanyl releasing protein 2)
- RASSF9 (Ras association domain family member 9)
- RBFOX1 (RNA binding fox-1 homolog 1)
- RGL1 (ral guanine nucleotide dissociation stimulator like 1)
- RGS4 (regulator of G protein signaling 4)
- RPL35A (ribosomal protein L35a)
- RUNX1 (RUNX family transcription factor 1)
- RYR1 (ryanodine receptor 1)
- SIPA1L3 (signal induced proliferation associated 1 like 3)
- STON1 (stonin 1)
- TAPT1 (transmembrane anterior posterior transformation 1)
- TBX3 (T-box transcription factor 3)
- TCL6 (T cell leukemia/lymphoma 6)
- TENT5C (terminal nucleotidyltransferase 5C)
- TIAL1 (TIA1 cytotoxic granule associated RNA binding protein like 1)
- TNFRSF10C (TNF receptor superfamily member 10c)
- TNFRSF11B (TNF receptor superfamily member 11b)
- TRBC1 (T cell receptor beta constant 1)
- TRIM22 (tripartite motif containing 22)
- TRIM3 (tripartite motif containing 3)
- TRPM2 (transient receptor potential cation channel subfamily M member 2)
- TRPV4 (transient receptor potential cation channel subfamily V member 4)
- TUBA3C (tubulin alpha 3c)
- UGT2B28 (UDP glucuronosyltransferase family 2 member B28)
- VIPR1 (vasoactive intestinal peptide receptor 1)
- WAS (WASP actin nucleation promoting factor)
- WNT8B (Wnt family member 8B)
- ZDHHC8BP (ZDHHC8B, pseudogene)
- ZMAT4 (zinc finger matrin-type 4)
- ZNF362 (zinc finger protein 362)

Decreased expression (99):
FSTL3, PCOLCE2, ZNF442, CNNM1, AXIN1, TMEM120B, SLC6A14, H2AC13, ARTN, SCN1B, PREX2, PPP1R9A, LRP5L, DFFB, SGK1, SENP7, SLC26A2, THOP1, CUZD1, VPS33A, LAMA3, SAMD9, RPL23AP32, SULT2B1, FAM30A,
GIT1, MDM4, RALGPS2, RASGRP1, EGR3, TMPRSS3, POLR1F, DPH2, BHLHE41, GMPR, FLJ11710, POLH, CFD, MMP15, MYC, PCOTH, GJA1, NPY1R, IER3, SMAD7, R3HCC1L, BCAS1, LOXL3, A4GALT, FHL2,
ZNF675, LRIG1, GAN, IQCC, BCL11B, TMEM209, RCL1, PPP4R3B, POMT2, GATA4, ARPIN, LRP3, ZNF324, TWNK, ZNF34, KCNF1, NALF2, ASPHD1, ZCWPW1, C5AR2, PSTPIP2, SLC35C1, PRRG4, NPY5R, FBXW7,
PDZK1, MYBL1, PIK3R2, STARD13, CST6, SLC25A28, TGFBR1, TSKU, CILK1, CCND1, MPPED2, TMEM242, STC2, SYBU, TMEM121, ABCA7, TRIM25, HSPB8, ACTR3B, ZNF573, MAST3, C1orf159, ACBD4, CXCL12

Gene list: fulvestrant-5565
